Gene list: CPC004 HA1E 6H-triciribine-10.0
Species: Homo sapiens
Database: Enrichr library LINCS L1000 Chem Pert
Set type: genes differentially expressed after treatment with a drug or compound
Resource: https://clue.io/

Up-regulated or higher (87):
- ABAT (4-aminobutyrate aminotransferase)
- ABCA1 (ATP binding cassette subfamily A member 1)
- ADAM10 (ADAM metallopeptidase domain 10)
- ADAM11 (ADAM metallopeptidase domain 11)
- ADCY2 (adenylate cyclase 2)
- ADCYAP1 (adenylate cyclase activating polypeptide 1)
- ADH5 (alcohol dehydrogenase 5 (class III), chi polypeptide)
- AGPAT1 (1-acylglycerol-3-phosphate O-acyltransferase 1)
- ANP32A (acidic nuclear phosphoprotein 32 family member A)
- AP2S1 (adaptor related protein complex 2 subunit sigma 1)
- APEH (acylaminoacyl-peptide hydrolase)
- ARTN (artemin)
- ASRGL1 (asparaginase and isoaspartyl peptidase 1)
- ATF4 (activating transcription factor 4)
- ATG9A (autophagy related 9A)
- BEX4 (brain expressed X-linked 4)
- BID (BH3 interacting domain death agonist)
- BNC2 (basonuclin zinc finger protein 2)
- C2CD5 (C2 calcium dependent domain containing 5)
- C5 (complement C5)
- CAB39 (calcium binding protein 39)
- CACNG4 (calcium voltage-gated channel auxiliary subunit gamma 4)
- CARMIL1 (capping protein regulator and myosin 1 linker 1)
- CASKIN2 (CASK interacting protein 2)
- CASP8 (caspase 8)
- CAT (catalase)
- CCDC22 (CCC complex scaffolding subunit CCDC22)
- CCL25 (C-C motif chemokine ligand 25)
- CD40 (CD40 molecule)
- CDC42EP2 (CDC42 effector protein 2)
- CDH3 (cadherin 3)
- CDHR1 (cadherin related family member 1)
- CEP76 (centrosomal protein 76)
- CEP83 (centrosomal protein 83)
- CFH (complement factor H)
- CLCNKB (chloride voltage-gated channel Kb)
- COA1 (cytochrome c oxidase assembly factor 1)
- COL8A2 (collagen type VIII alpha 2 chain)
- CREB3L1 (cAMP responsive element binding protein 3 like 1)
- CST8 (cystatin 8)
- CSTF2T (cleavage stimulation factor subunit 2 tau variant)
- CTF1 (cardiotrophin 1)
- CYP2J2 (cytochrome P450 family 2 subfamily J member 2)
- DCAF10 (DDB1 and CUL4 associated factor 10)
- DPM2 (dolichyl-phosphate mannosyltransferase subunit 2, regulatory)
- ECD (ecdysoneless cell cycle regulator)
- ELAVL1 (ELAV like RNA binding protein 1)
- EML4 (EMAP like 4)
- EP300 (EP300 lysine acetyltransferase)
- EPOR (erythropoietin receptor)
- ERG (ETS transcription factor ERG)
- ERGIC3 (ERGIC and golgi 3)
- ERLIN1 (ER lipid raft associated 1)
- EZH2 (enhancer of zeste 2 polycomb repressive complex 2 subunit)
- FADS1 (fatty acid desaturase 1)
- FLAD1 (flavin adenine dinucleotide synthetase 1)
- GEMIN4 (gem nuclear organelle associated protein 4)
- GLP2R (glucagon like peptide 2 receptor)
- GPD2 (glycerol-3-phosphate dehydrogenase 2)
- GRID2 (glutamate ionotropic receptor delta type subunit 2)
- GYS1 (glycogen synthase 1)
- HEATR1 (HEAT repeat containing 1)
- HEMK1 (HemK methyltransferase 1, mitochondrial release factors N(5)-glutamine)
- HIGD2A (HIG1 hypoxia inducible domain family member 2A)
- HK1 (hexokinase 1)
- HSD17B11 (hydroxysteroid 17-beta dehydrogenase 11)
- HTR3A (5-hydroxytryptamine receptor 3A)
- ILK (integrin linked kinase)
- JPT2 (Jupiter microtubule associated homolog 2)
- KIF5C (kinesin family member 5C)
- KLF3-AS1 (KLF3 antisense RNA 1)
- LSM14A (LSM14A mRNA processing body assembly factor)
- MAIP1 (matrix AAA peptidase interacting protein 1)
- MNAT1 (MNAT1 component of CDK activating kinase)
- NMT1 (N-myristoyltransferase 1)
- NTRK2 (neurotrophic receptor tyrosine kinase 2)
- PTK2B (protein tyrosine kinase 2 beta)
- RBM15B (RNA binding motif protein 15B)
- SFN (stratifin)
- SLC27A3 (solute carrier family 27 member 3)
- SMNDC1 (survival motor neuron domain containing 1)
- SNCA (synuclein alpha)
- SYNGR3 (synaptogyrin 3)
- TOR4A (torsin family 4 member A)
- TRIM13 (tripartite motif containing 13)
- UBE2C (ubiquitin conjugating enzyme E2 C)
- ZNF451 (zinc finger protein 451)

Down-regulated or lower (71):
LDAH, ABR, ABI2, SLC35B1, NOTCH1, CD24, CLEC1B, ALDOA, MYCBP2, CENPC, ABHD2, C21orf91, IL16, DBI, DUSP26, NR4A3, ENPP1, SGF29, ABCC8, CEP135, HFE, ZNF10, ANAPC5, BPIFA1, DPY19L2P2,
IKZF4, NPEPL1, DNPH1, COL11A2, CCL17, CDC14B, RREB1, HSPB6, NTRK2, COLGALT2, ITSN1, EPS8L2, NR2E3, BBLN, MAN2B1, HSPA13, NUDT2, BSPRY, KCNK7, C6orf62, GTF2E2, MTHFD2, PKLR, EML3, WNT7A,
CLDN7, NRXN2, GM2A, AHNAK, MAPK13, RPA1, IER3IP1, LHCGR, KNOP1, SQLE, CINP, AMOT, PIH1D1, CALM1, TOX4, BZW1, ERBIN, PPP1R13L, REEP4, PROM1, WSB2
